Organism: Homo sapiens
Source: Harmonizome dataset LINCS L1000 CMAP CRISPR Knockout Consensus Signatures
Set type: gene perturbation
Association: gene-gene associations by differential expression of gene A following perturbation of gene B
Measurement: gene expression by L1000 assay

Increased expression (249):
RPS4Y1, LCN2, BMP4, S100A2, LTF, EXT1, GSTM3, NPM3, MAD2L1, CILP, RTN2, FGL2, ITGAE, ARID4A, TGFB1, NPY, PRKAR2B, KRT10, SKIC8, POLE2, AURKB, DHCR24, DCXR, TMEM165, CPVL,
NDN, EMP3, CRLF1, RAB5IF, SNX7, ANXA3, SFRP1, TMEM14B, ATF1, GGH, PLA2G2A, TNNT1, RPA3, FST, RAPSN, GSTA4, ALDH1A1, STEAP1, ENC1, ACAT2, IMPA2, PPP1R1A, GPX3, MORF4L1, RDH11,
THAP12, RAD23B, FADS1, LMNB1, CD9, DHCR7, DCK, CLEC7A, LGALS13, HACD3, COMMD8, CPB1, TPM4, FAM162A, NADK, SPTSSA, PDIA3, EVI2A, TPSAB1, TMEM158, LUM, KRT23, RPL39L, CAPZA2, MB,
TMEM14A, LRRC17, CHI3L1, LYZ, TRMT5, GAS1, PFN2, NIPSNAP2, DCT, ADAM9, LST1, CTSH, FASN, TMEM126B, PCNA, USP1, WFDC2, GINS1, KLHDC3, CCNA2, COPS4, IDH2, ASGR2, ZFP36L1, GCHFR,
GTF2A2, CD300A, CD48, PRR7, NXT1, KDELR2, G0S2, CSF2RB, TMX1, TSPAN8, PLTP, ELK3, SUB1, GNG10, RARRES2, TSPAN6, AMD1, ALDH3A2, INSIG1, CETN2, EFHC2, PHTF2, TLR4, AKR7A2, PPP3CB,
PSMA4, APMAP, DHDDS, LSP1, ALDH2, MDFIC, HIGD1A, BIRC5, PGC, UQCRFS1, SEC23A, DHRS2, FXYD3, COL3A1, GCA, FN1, CPNE3, RFK, NRGN, ELN, DLGAP5, COQ2, NDFIP1, RBM3, SDF4,
IGF2BP3, NAMPT, COG2, ABHD17A, MEIS2, TCN1, EIF1AY, NINJ2, UAP1, ACP3, SERPINE2, G3BP1, GAPDH, PGD, AIF1, CYTL1, DLK1, PDLIM7, GPC1, IARS2, MRPL20, SCAND1, SMARCD3, NSL1, TIMP3,
UBE2E1, RACGAP1, CFH, SELENOF, IPO13, LBR, ANP32E, CSTA, MYH2, LGALS1, S100A8, HTRA1, PSRC1, SLPI, H2AZ1, LYPLA1, KDM5D, CP, POLB, CDKN3, IDI1, PAX6, TNNI2, CDCA4, TYRP1,
TMEM106C, ANXA6, DPM1, CCDC92, TMEM70, LGR5, CCND2, DPYD, ALDH3A1, H1-0, MUC4, TOR1AIP1, SIVA1, TLR1, PTPA, PDLIM3, TMEM38B, HS2ST1, EFHD2, RGS10, NDUFA5, THAP11, POLE3, MYBL1, SVIL,
DGKZ, LSM1, SPG21, CRIP2, TARDBP, HADHA, CDC7, TMEM168, HDAC2, SRM, LSM6, GPN3, ANKRD46, BCL7B, YKT6, CYRIB, MOK, CALR, GLCE, DPY19L2P2, OIP5, CXCL9, PPA2, BMI1

Decreased expression (250):
IFI27, SCGB2A2, TUBB2A, SCGB1D2, ADIRF, HSPA1A, AREG, ASS1, ATF3, CYP4B1, TUBB2B, XIC, TFF1, BAMBI, DAXX, MX1, AKAP12, ALDH5A1, HSPH1, CHN1, EGR1, CXCL14, DDX42, HSPB8, RAPGEF2,
KLF6, CDKN1A, PAPSS2, PRAME, DDX10, CD93, CRABP1, SEC62, ADM, SLC1A1, EZR, WT1, ASNS, KDR, SIK1, ISG20, WARS1, AQP1, GADD45A, ABCG1, PCDH9, SETD5, CNOT4, INSR, DUSP5,
SPATA2L, CXCL2, USP9X, OFD1, SPTBN1, ZC3HAV1, TPP1, ZNF395, BAG3, MVP, IRS2, PHIP, DSP, RCAN1, CYP1B1, GAB2, RELB, LRRFIP1, SASH1, CH25H, NPIPB3, PON2, TCTA, TUBB6, FGB,
EIF2S3, CD200, ABCG2, TNFRSF10B, NR4A1, SLC7A11, SELE, BHLHE41, OGA, SPRED2, GARS1, STC1, NT5E, SLC7A1, USP18, TRIB3, PFKP, VEGFA, SEMA5A, NTRK2, BTG1, PDE4B, PCBD1, BSDC1, KCNJ16,
LAMP3, HEPH, HSPB1, TOX3, SEL1L3, NOLC1, TXLNA, C2CD2, MCAM, RASGRP3, AHNAK2, SLC30A1, ID4, VWF, RGCC, NR4A2, CRABP2, CA12, NRIP1, MYO6, PDGFD, SOX4, FZD5, SLC39A8, AQP3,
CXCL5, MXI1, BTG3, ARNT2, CDH17, CHAC1, MGLL, GOLGB1, EPCAM, ARAP2, AP2B1, PABPC4, MICAL3, CDH5, TP53I3, HMBOX1, EIF5B, TENT5A, TAOK3, TBX3, MKNK2, ENPEP, MAOB, PCK1, DEFB1,
ADAMTS1, PIK3CA, GPRC5A, HCRT, PRKD2, ORC1, HMOX1, LBH, HOMER1, SLC7A5, CDH1, FGFR2, IL6, GRB10, PEG10, EGR2, FLT3, GBP2, RBMS1, XPO7, REL, PLXND1, THBD, MID1, ELMO1,
ERBB2, JMJD1C, THSD7A, ARHGAP17, AIM2, APOLD1, BLNK, CIAPIN1, HSPA4, ZFP36, ABHD4, TSC22D1, RET, ADD2, MBNL2, EDNRA, SLC3A2, DCP1A, RRAGC, FOXO1, PGAP3, PPP1R16B, CERS6, CX3CL1, WDR45,
MFAP3L, DNAJC2, BFAR, H2BC5, IFIH1, CAST, CST1, GAREM1, SERPINB9, FTSJ3, RPS6KA2, CD81, BCL3, POU2AF1, CCT3, SMAD3, SALL1, TAX1BP1, MARCHF8, STC2, HSP90AB1, DNAJC6, UBFD1, HELZ, DDX21,
MARF1, BPGM, HERPUD1, ZNF165, ATF4, GREB1, OXTR, KLF7, LCP1, FGFR1, TIPARP, FNDC3B, FMO1, MMP19, XBP1, SEC14L1, ASXL2, MET, PDCD4, EHD3, MYO1B, ROBO1, MAST4, FAXDC2, INSL4

Gene set: ARID5B
AT rich interactive domain 5B (MRF1-like). This gene encodes a member of the AT-rich interaction domain (ARID) family of DNA binding proteins. The encoded protein forms a histone H3K9Me2 demethylase complex with PHD finger protein 2 and regulates the transcription of target genes involved in adipogenesis and liver development. This gene also plays a role in cell growth and differentiation of B-lymphocyte progenitors, and single nucleotide polymorphisms in this gene are associated with acute lymphoblastic leukemia. Alternatively spliced transcript variants encoding multiple isoforms have been observed for this gene. [provided by RefSeq, Sep 2011] (NCBI Entrez Gene Database, 84159)
Link: https://ncbi.nlm.nih.gov/gene/84159
